Organism: Homo sapiens
Source: Enrichr library Old CMAP
Set type: genes differentially expressed after treatment with a drug or compound
Resource: http://www.broadinstitute.org/cmap/

Up-regulated or higher (100):
SIRT5, CABIN1, DST, DVL2, ABHD2, KCNN1, SUSD5, PLEKHO1, GLE1, PRKCA, MTAP, FLOT1, KDM4B, STK16, PRICKLE3, AP1M2, PLAGL2, FNDC3A, RAB11FIP1, OAS2, LOC92249, SYN2, CYP3A5, ZFP36L1, CPT1A,
LIMK1, KCNK1, TBC1D8B, RNF39, RAB11B, SUGP1, PARVB, NME5, KLHL28, LDLRAD4, KCNJ2, PLAG1, CDC25A, DSTYK, SMARCA1, LGALS8, ZNF528, HNMT, CCNG2, MBTPS2, PCNX2, CDH8, COL21A1, PHC3, SPATA1,
TLN2, CRMP1, ALDOB, HIF1AN, SAMD4B, POU2F2, MADCAM1, CHRNA10, SYK, VPS13D, CAPN5, SCN8A, XRCC3, PARM1, PRR4, KRT6B, SCUBE3, SPSB3, SCAPER, PMS2P11, ZMAT5, PCNX1, TMEM209, PELI2, STAC,
AOC2, EIF4EBP2, ERN2, MAPT, LMAN1, LOC100134713, SEPTIN11, RANBP3, KIF1A, KCTD13, CTNS, RANGAP1, CCDC88A, LMNB1, TMEM53, ALG12, GATA2, TRA2A, MTCL2, SMARCA2, NT5M, LRP6, ST3GAL5, CTDSPL, FBXL15

Down-regulated or lower (100):
ABTB2, ACAD10, AMT, ARHGDIB, B3GNT3, BACH2, BFSP1, CAPN15, CCDC9, CD70, CGREF1, CLSPN, DKFZP547G183, DSPP, DUSP8, EDC4, EXD3, FCHO1, FLCN, FMO4, GALK1, GALT, GEMIN8, GNG4, GPRASP1,
GTF3C5, GUSBP3, H2BC14, HMOX1, HNRNPA3P1, HOXC8, HSPB8, HYMAI, IL6, IRF9, ITGA10, ITGB2, ITIH2, JUNB, LDAF1, LIFR, LINC01963, LOC729164, LY6E, MAD1L1, MAGEF1, MAPK12, MEIS1, MFSD12, MN1,
MTHFSD, MTNAP1, MXRA8, NCALD, NLGN1, NOL6, OR7E47P, P3H2, PACS1, PACSIN3, PAQR4, PHLPP1, PIK3R2, PIM2, PLEKHA6, PPP2R3B, PRKACG, PRR15L, RAB4B, RASSF8, RHBDF2, RNF126P1, RNF31, RUSC2, SAA4,
SIRT7, SLC2A8, SLC5A5, SMARCD3, SNORA21, SPECC1L, SUPT5H, SYNE3, TAGLN, THBS3, TNKS2, TPRA1, TRPM4, TUBA4B, UNC119, VEGFB, VWA1, ZFHX3, ZNF141, ZNF230, ZNF254, ZNF33B, ZNF442, ZNF629, ZNF778

Set: 2-aminobenzenesulfonamide-6321
